Set: DYRK3 knockdown 96h HT29
Species: Homo sapiens
Database: Enrichr library L1000 Kinase and GPCR Perturbations
Set type: genes differentially expressed after knockdown, knockout, mutation or overexpression of the named gene
Resource: https://clue.io/

Up-regulated or higher (300):
AAK1, ABCA1, ABCF3, ADAMTS13, ADGRF1, AFF3, AGO2, AGXT, AMBN, ANKS1B, APC2, ARID4B, ARPP21, ARR3, ASIP, ASMT, ASTN1, ATF5, ATP2B3, ATP6V0B, ATXN3L, BAIAP2, BCAN, BCL10, BCL2,
BFSP2, BRCA1, BRINP2, BRMS1, C1orf115, C2CD2L, C2orf42, C5AR2, CACNA1E, CACNA1I, CACNG3, CATSPERG, CCDC134, CCNL1, CD2BP2, CD5L, CDK13, CDK5R1, CDKN1A, CEMP1, CEP152, CES1, CFAP43, CFAP46, CFAP74,
CHERP, CHMP1B, CHRNB1, CLCF1, CLTC, CNKSR2, CNTN6, CORO2B, CORT, CPLANE1, CPNE6, CREBBP, CRYZ, CSN1S1, CSNK1E, CTC1, CTSL, DAZAP2, DELEC1, DHODH, DLGAP1, DLX4, DLX6, DMRT1, DNAH17,
DNAH9, DOCK9, DYRK1A, EDRF1, ELL, EPCIP, ETV1, EWSR1, EXTL3, FBP2, FBXO24, FCGR1A, FCN2, FETUB, FEZ2, FGF21, FMO6P, FNDC4, FOSL1, FOXD2, FOXD3, FOXE1, FOXE3, FOXL1, FZD8,
GABRA2, GABRG3, GDNF, GIGYF2, GLRA1, GNB5, GP5, GPR135, GPR37L1, GPR68, GRIA3, GRIK1, GRIK4, GRIN2D, GRIP1, GTF2A1, GTF2E2, GTPBP4, H2AC18, HABP4, HDAC6, HES2, HHAT, HOXA6, HOXD12,
HPCA, HPCAL4, HRH2, HS3ST3B1, HSPA12A, HTR7P1, IGF2R, IGLV6-57, IL11, IL24, INPP1, ITPKA, KANK1, KCNIP1, KCNJ4, KCNK1, KDM2A, KIR3DX1, KLHL25, KRT37, KRTAP4-7, LAGE3, LARGE1, LARP4B, LILRB5,
LIMK1, LMO7, LMTK2, LOC100130741, LOC100287483, LOC157562, LONRF3, LPA, LPAL2, LPAR4, LRTM1, LZTS1, MAGEC3, MAMLD1, MC1R, MDM2, ME2, MEF2D, MERTK, MGAT5, MIP, MKRN3, MKRN7P, MROH9, MRPL18,
MRPL41, MSL3, MTMR10, MTNR1B, MUSK, MYF5, MYF6, MYH15, NAB1, NCAN, NFRKB, NGFR, NLRP1, NPAS2, NPAS3, NPC1, NR2C2, NR2E1, NRG2, NTN3, NUDC, OLIG2, OR10C1, OR2H2, OR7C1,
OR7E19P, OSBPL2, OTUD7B, P2RX2, P4HA2, PACC1, PCDH1, PCDHA5, PDE12, PDX1, PFKFB1, PHLPP1, PHYHIP, PLAAT2, PLXNB2, PMAIP1, POLD4, POM121L2, POU3F4, PPP4R4, PRAMEF10, PRDM10, PRKCH, PRMT2IP, PSMB1,
PUM1, QTGAL, RAB11FIP2, RAB4B, RAB7A, RAE1, RAP2B, RARB, RBM12B-AS1, RCVRN, REPS1, RGS12, RNF31, RNGTT, RPN1, SBF1, SCN1B, SDHB, SIM2, SLC13A2, SLC22A3, SLCO1C1, SLITRK2, SMARCA4, SMG5,
SMG6, SMIM2, SNRK, SNX29P2, SOX14, SPATA6L, SPEF1, SPP1, SQSTM1, SS18, SSTR1, STK10, SYMPK, TAF4, TCP10L3, TECTA, TIPARP, TMEM156, TMEM51, TMSB10, TNFRSF25, TNKS, TNNI3K, TP53BP2, TRAPPC9,
TRD, TRIM3, TRIO, TSC22D2, TSGA10, TSSK1B, TTTY2, TXNRD1, UBE3A, UBR4, ULBP1, USP7, VAX2, VPS39, VSTM4, WAPL, WDR37, WDR44, WIPF1, WNT1, WTAP, XCR1, ZCCHC14, ZFTRAF1, ZNF224

Down-regulated or lower (300):
AAAS, ACSBG2, ACVR1B, ACVR2B, ADAM18, AGK, AGO1, ANGEL2, ANKRD34C, ANO2, ARMC7, ARSB, ATG10, ATP10B, ATP6V0A2, BAG4, BIRC5, BMP4, BRME1, BTD, C2CD5, CADPS, CAT, CBX5, CCDC28B,
CCDC87, CCIN, CD320, CDC14A, CDC25C, CENPS, CFAP70, CHAF1A, CIB2, CIITA, COMMD9, COPS3, COPS7B, COX10, CPLANE2, CRISP1, CRYBB2P1, CSF1, CSRP1, CST8, CYB561, CYP20A1, CYP3A43, DEFB126, DGCR11,
DMC1, DPH5, DSCR4, DTL, DTX2P1-UPK3BP1-PMS2P11, E2F1, EDA, EEF1A1, EEF1B2, EEF1G, EIF3F, EIF4E2, EIF4EBP1, ELAC1, EPB41, EPPIN, EXOC6B, EXOG, F2RL2, FAABTP, FAM163A, FAM224A, FAM76A, FANCA, FARS2,
FBXO22, FLJ20712, FNDC8, FOXH1, FSHR, GARNL3, GAS8-AS1, GATA2, GCNT4, GDAP2, GDF3, GINS2, GJC2, GNG13, GP2, GP6, GPATCH4, GPRIN2, GSTCD, H4C1, H4C2, HADH, HECW1, HEXA-AS1, HFE,
HLA-DRB6, HRH4, HSD17B11, IARS2, ICA1, IL22, INO80D, INPP5B, INTS3, INVS, IPO9, JPT2, KLHDC2, KLHL28, KLHL29, KPLCE, KRT19P2, KRT33B, KRT35, KSR1, KXD1, LATS1, LBR, LGALS4, LIG1,
LMTK1, LOC100131510, LOC100507164, LOC100507284, LRRN2, MAGEB3, MAGEB4, MAP1LC3C, MCM3AP, MCM5, MED18, MMACHC, MSH6, MTHFD2, MTRF1L, MVK, MYCT1, MYO19, MYOZ3, MYT1, NACA, NASP, NBR2, NEK3, NHEJ1,
NOCT, NOX3, NR2F6, NR6A1, NSL1, NUBP2, NUCB2, NUDT7, NUP54, OCLM, OCRL, ONECUT1, OPRM1, OR12D3, OR1D2, OR2S2, OR2W1, OR7C2, PAFAH1B3, PCDHA9, PCDHGB5, PDC, PDPR, PGAM1, PGAP2,
PGM5, PHGDH, PIK3C3, PIK3CG, PLOD3, PMFBP1, PNLIPRP1, POLR2L, PRAMEF11, PREX2, PRKACG, PRKAR2A, PTPRJ, PURG, PYHIN1, QPCTL, RANBP1, RBMY2FP, REL, RNF185, RPL10A, RPL12, RPL13A, RPL15, RPL17,
RPL18, RPL19, RPL21, RPL24, RPL27, RPL3, RPL30, RPL32, RPL35A, RPL37, RPL4, RPL41, RPL5, RPL6, RPL7, RPL7A, RPL9, RPLP1, RPS10, RPS12, RPS13, RPS14, RPS16, RPS18, RPS20,
RPS24, RPS27, RPS28, RPS29, RPS3, RPS3A, RPS4X, RPS6, RPS8, RPSA, RRH, SCAND2P, SCAPER, SCGB1D2, SCLY, SDC1, SEMA7A, SETDB1, SH2D3C, SHB, SIK2, SIRPB1, SLC17A2, SLC18A1, SLC19A1,
SLC25A30, SLC2A11, SLC2A4, SLC35F2, SLC6A2, SLC8A1, SLCO1A2, SLIT3, SMIM8, SOCS7, SORT1, SP4, SPINT3, ST8SIA3, STMN1, SUMO4, TAL1, TAS2R16, TAS2R8, TBL1Y, TDRD1, THOC5, TIMELESS, TIMP1, TMCO1,
TMCO6, TMEM109, TNFRSF21, TOP3A, TPT1, TRAIP, TRPC2, TRPC3, TRPV5, TSPAN2, TSPY1, VPS53, WDR4, WSCD2, YME1L1, ZC4H2, ZKSCAN8, ZNF219, ZNF234, ZNF257, ZNF460, ZNF484, ZNF613, ZNF695, ZSWIM1
